CPC006 CORL23 6H-BRD-K68548958-20.0
Homo sapiens, Enrichr library LINCS L1000 Chem Pert

Set type: genes differentially expressed after treatment with a drug or compound
Resource: https://clue.io/

Up-regulated or higher (84):
AAGAB, ADCYAP1, ADSL, AKAP9, AP2S1, APPBP2, AQP1, ARID1A, ARIH1, ASRGL1, ATG4B, ATP6V0E1, AURKA, BBX, BOP1, BSPRY, BUB1, C11orf71, C5, C6orf62, CCDC59, CCL25, CD44, CFH, CHD8,
CNGB3, COPZ2, CTDP1, CYP51A1, DDIT4, DHX32, DICER1, DMWD, DPM2, DSG2, DTL, DTNA, FABP5, FN1, FNBP1, FOXC2, GOLGA2, GRK4, GYG2, H3C11, HAVCR1, HNF4G, HNRNPA3, HSP90B1, HSPH1,
IGFBP1, IGFBP2, IGHM, IL6ST, KIF18B, KLHL21, KNL1, KRIT1, MELK, MNAT1, MPC2, NREP, OLFML2B, PCMT1, PDIA6, PHGDH, PLXNC1, POLG2, PRCP, PTK2B, PTPRJ, REG1CP, RETREG2, RHOV, RITA1,
SLC14A2, SOX11, TAF4, TMEM97, UBE2C, UBE3B, UTP14A, WWC2, ZNF586

Down-regulated or lower (53):
- KCNJ12 (potassium inwardly rectifying channel subfamily J member 12)
- OXA1L (OXA1L mitochondrial inner membrane insertase)
- DTX2 (deltex E3 ubiquitin ligase 2)
- NRCAM (neuronal cell adhesion molecule)
- CEP104 (centrosomal protein 104)
- TAPBPL (TAP binding protein like)
- LDAH (lipid droplet associated hydrolase)
- MDN1 (midasin AAA ATPase 1)
- RPAIN (RPA interacting protein)
- MTCL1 (microtubule crosslinking factor 1)
- JADE2 (jade family PHD finger 2)
- STMN1 (stathmin 1)
- ZNF84 (zinc finger protein 84)
- FKBP4 (FKBP prolyl isomerase 4)
- BCS1L (BCS1 ubiquinol-cytochrome c reductase complex chaperone)
- KAZN (kazrin, periplakin interacting protein)
- HPN (hepsin)
- RRN3 (RNA polymerase I transcription factor RRN3)
- PRR14 (proline rich 14)
- OR10J1 (olfactory receptor family 10 subfamily J member 1)
- BZW1 (basic leucine zipper and W2 domains 1)
- IFNA2 (interferon alpha 2)
- EGFR (epidermal growth factor receptor)
- COX7A2 (cytochrome c oxidase subunit 7A2)
- KRT8P12 (keratin 8 pseudogene 12)
- SCRN1 (secernin 1)
- EDNRB (endothelin receptor type B)
- HFE (homeostatic iron regulator)
- ATP9A (ATPase phospholipid transporting 9A)
- INO80B (INO80 complex subunit B)
- AURKA (aurora kinase A)
- MYO1F (myosin IF)
- BCL6 (BCL6 transcription repressor)
- CD24 (CD24 molecule)
- CHD3 (chromodomain helicase DNA binding protein 3)
- GRB10 (growth factor receptor bound protein 10)
- ZSCAN12 (zinc finger and SCAN domain containing 12)
- CCL13 (C-C motif chemokine ligand 13)
- CD86 (CD86 molecule)
- BRCA2 (BRCA2 DNA repair associated)
- CPNE6 (copine 6)
- FDFT1 (farnesyl-diphosphate farnesyltransferase 1)
- IARS2 (isoleucyl-tRNA synthetase 2, mitochondrial)
- IPO13 (importin 13)
- RAC2 (Rac family small GTPase 2)
- IMPG1 (interphotoreceptor matrix proteoglycan 1)
- TASOR2 (transcription activation suppressor family member 2)
- PSG3 (pregnancy specific beta-1-glycoprotein 3)
- PPP2R5D (protein phosphatase 2 regulatory subunit B'delta)
- IFT74 (intraflagellar transport 74)
- BAHCC1 (BAH domain and coiled-coil containing 1)
- ZNRF4 (zinc and ring finger 4)
- KIAA0509
